Organism: Mus musculus
Source: Enrichr library HDSigDB Mouse 2021
Set type: gene signatures collected for Huntington's disease research
Resource: https://www.hdinhd.org/

Genes (22):
Icam1, Foxc1, Itih5, Ifi27l2b, Esam, Pear1, Cavin2, Tm4sf1, Cavin1, Gng11, Apold1, Itga1, Cebpd, Il6, Tgm2, Edn3, Adgrf5, Ifitm1, Ifitm2, Msx1, Anxa1, Tbx3

Set: Top 20 Endothelial Cell-Enriched Genes PMID26060301
Study: PMID:26060301
